Organism: Homo sapiens
Source: Enrichr library LINCS L1000 Chem Pert
Set type: genes differentially expressed after treatment with a drug or compound
Resource: https://clue.io/

Up-regulated or higher (89):
- RASGRP2 (RAS guanyl releasing protein 2)
- RNASEH2A (ribonuclease H2 subunit A)
- FRS3 (fibroblast growth factor receptor substrate 3)
- SLC17A2 (solute carrier family 17 member 2)
- RALGDS (ral guanine nucleotide dissociation stimulator)
- RHOA (ras homolog family member A)
- SPINK2 (serine peptidase inhibitor Kazal type 2)
- SRPK3 (SRSF protein kinase 3)
- EPOR (erythropoietin receptor)
- ENSA (endosulfine alpha)
- GRID2 (glutamate ionotropic receptor delta type subunit 2)
- ACTG1 (actin gamma 1)
- ABCA6 (ATP binding cassette subfamily A member 6)
- SLC30A10 (solute carrier family 30 member 10)
- RBM15B (RNA binding motif protein 15B)
- SRC (SRC proto-oncogene, non-receptor tyrosine kinase)
- PLXNB1 (plexin B1)
- PPP1R14B (protein phosphatase 1 regulatory inhibitor subunit 14B)
- HSD17B11 (hydroxysteroid 17-beta dehydrogenase 11)
- DCAF10 (DDB1 and CUL4 associated factor 10)
- COL8A2 (collagen type VIII alpha 2 chain)
- ACTN2 (actinin alpha 2)
- EMC7 (ER membrane protein complex subunit 7)
- ALDH7A1 (aldehyde dehydrogenase 7 family member A1)
- FBXL12 (F-box and leucine rich repeat protein 12)
- SLC38A6 (solute carrier family 38 member 6)
- FSCN1 (fascin actin-bundling protein 1)
- CD40 (CD40 molecule)
- CA14 (carbonic anhydrase 14)
- APOC4 (apolipoprotein C4)
- SLC35E2A (solute carrier family 35 member E2A (pseudogene))
- PLXDC1 (plexin domain containing 1)
- FBXL5 (F-box and leucine rich repeat protein 5)
- CENPS (centromere protein S)
- ADAM10 (ADAM metallopeptidase domain 10)
- KIF5C (kinesin family member 5C)
- CDH3 (cadherin 3)
- ATP11B (ATPase phospholipid transporting 11B (putative))
- ATP2C1 (ATPase secretory pathway Ca2+ transporting 1)
- TCERG1 (transcription elongation regulator 1)
- SQLE (squalene epoxidase)
- AP2S1 (adaptor related protein complex 2 subunit sigma 1)
- POLE2 (DNA polymerase epsilon 2, accessory subunit)
- ASGR2 (asialoglycoprotein receptor 2)
- UBE2C (ubiquitin conjugating enzyme E2 C)
- RIMS2 (regulating synaptic membrane exocytosis 2)
- POLR3F (RNA polymerase III subunit F)
- ANP32A (acidic nuclear phosphoprotein 32 family member A)
- C5 (complement C5)
- PHKB (phosphorylase kinase regulatory subunit beta)
- MAIP1 (matrix AAA peptidase interacting protein 1)
- LRPAP1 (LDL receptor related protein associated protein 1)
- GDI2 (GDP dissociation inhibitor 2)
- SPPL2B (signal peptide peptidase like 2B)
- SRGN (serglycin)
- RFX1 (regulatory factor X1)
- JUN (Jun proto-oncogene, AP-1 transcription factor subunit)
- CORIN (corin, serine peptidase)
- SNCA (synuclein alpha)
- CROCC (ciliary rootlet coiled-coil, rootletin)
- SLC38A7 (solute carrier family 38 member 7)
- PAX4 (paired box 4)
- MNAT1 (MNAT1 component of CDK activating kinase)
- STX1A (syntaxin 1A)
- DLG1 (discs large MAGUK scaffold protein 1)
- AMDHD2 (amidohydrolase domain containing 2)
- POP5 (POP5 ribonuclease P/MRP subunit)
- PODXL (podocalyxin like)
- CAT (catalase)
- NQO2 (N-ribosyldihydronicotinamide:quinone dehydrogenase 2)
- UBQLN2 (ubiquilin 2)
- CALM1 (calmodulin 1)
- CNTN1 (contactin 1)
- FLAD1 (flavin adenine dinucleotide synthetase 1)
- CIAO3 (cytosolic iron-sulfur assembly component 3)
- IFNA2 (interferon alpha 2)
- SNAPC3 (small nuclear RNA activating complex polypeptide 3)
- CCL25 (C-C motif chemokine ligand 25)
- NOS2 (nitric oxide synthase 2)
- SLC22A1 (solute carrier family 22 member 1)
- DNMT3L (DNA methyltransferase 3 like)
- NOS3 (nitric oxide synthase 3)
- IKBKE (inhibitor of nuclear factor kappa B kinase subunit epsilon)
- CRTAP (cartilage associated protein)
- GADD45A (growth arrest and DNA damage inducible alpha)
- C2CD5 (C2 calcium dependent domain containing 5)
- DYNC2LI1 (dynein cytoplasmic 2 light intermediate chain 1)
- VCAN (versican)
- ADH5 (alcohol dehydrogenase 5 (class III), chi polypeptide)

Down-regulated or lower (52):
- ABCC6 (ATP binding cassette subfamily C member 6)
- ABCC8 (ATP binding cassette subfamily C member 8)
- ACAA2 (acetyl-CoA acyltransferase 2)
- ADAM17 (ADAM metallopeptidase domain 17)
- AHCYL2 (adenosylhomocysteinase like 2)
- ANKRD46 (ankyrin repeat domain 46)
- ARHGAP22 (Rho GTPase activating protein 22)
- ARL3 (ARF like GTPase 3)
- ATP4B (ATPase H+/K+ transporting subunit beta)
- ATP6V0E1 (ATPase H+ transporting V0 subunit e1)
- B4GALT1 (beta-1,4-galactosyltransferase 1)
- CDC42 (cell division cycle 42)
- CENPC (centromere protein C)
- CEP85 (centrosomal protein 85)
- CHL1 (cell adhesion molecule L1 like)
- COPZ1 (coat protein complex I subunit zeta 1)
- CREBBP (CREB binding lysine acetyltransferase)
- CTSE (cathepsin E)
- DENR (density regulated re-initiation and release factor)
- DICER1 (dicer 1, ribonuclease III)
- DKFZP434A062 (uncharacterized LOC26102)
- DUSP4 (dual specificity phosphatase 4)
- EML3 (EMAP like 3)
- EPHB1 (EPH receptor B1)
- EPS15 (epidermal growth factor receptor pathway substrate 15)
- ERAL1 (Era like 12S mitochondrial rRNA chaperone 1)
- GAPDH (glyceraldehyde-3-phosphate dehydrogenase)
- HFE (homeostatic iron regulator)
- HSPH1 (heat shock protein family H (Hsp110) member 1)
- ID4 (inhibitor of DNA binding 4)
- IDH1 (isocitrate dehydrogenase (NADP(+)) 1)
- IFT122 (intraflagellar transport 122)
- IGHM (immunoglobulin heavy constant mu)
- IL1R1 (interleukin 1 receptor type 1)
- ITIH4 (inter-alpha-trypsin inhibitor heavy chain 4)
- KNG1 (kininogen 1)
- LHCGR (luteinizing hormone/choriogonadotropin receptor)
- LINC01565 (long independently transcribed non-coding RNA 1565)
- MAP2K7 (mitogen-activated protein kinase kinase 7)
- MAPKAPK2 (MAPK activated protein kinase 2)
- MELK (maternal embryonic leucine zipper kinase)
- MYO1F (myosin IF)
- NRIP3 (nuclear receptor interacting protein 3)
- NUS1P3 (NUS1 pseudogene 3)
- PGRMC1 (progesterone receptor membrane component 1)
- PHGDH (phosphoglycerate dehydrogenase)
- PKLR (pyruvate kinase L/R)
- RABEPK (Rab9 effector protein with kelch motifs)
- RECK (reversion inducing cysteine rich protein with kazal motifs)
- SNTB2 (syntrophin beta 2)
- TBX10 (T-box transcription factor 10)
- ZNF586 (zinc finger protein 586)

Gene list: CPC012 PC3 6H-t7765-10.0
